# GLI1 SIRNA HCT116 HUMAN GSE57871 4HR RNASEQ UP

Organism: Homo sapiens
Source: ChEA3 benchmark signatures
Content: genes that go up after a single transcription factor is knocked out, knocked down or overexpressed (GEO study)

Genes (399):
PDAP1, FAU, NCBP2, CYB5R3, MYO1E, TAGLN2, IFITM3, SEPTIN6, RPLP2, RPL41, FLII, MDH1, RPL13A, MT-ND6, RPS7, CCN1, LRRC59, CLU, SDC4, RPS3, UBA52, SLC25A6, ACAT1, ZNFX1, EID1,
PARK7, PFDN5, BNIP3, ENY2, RPL32, RPS14, RPS19, H1-0, FXR1, PRPF8, POLR1G, RPL29, SLC3A2, LAPTM4B, CAMK2D, SMARCC1, RPL30, HERPUD1, AARS1, SLC25A21, RPL19, IQGAP1, POLR2B, SF3B6, SLC1A3,
PRKAG1, ANXA2, RPL26, COX7C, TERF2IP, GLO1, CANX, TOMM34, TARS1, MTPN, BUD23, SELENOI, CTNNA1, ABHD10, UQCRB, RPS29, IGFBP2, GSTO1, RNASE1, TPM4, HSBP1, TMEM123, COX6C, WDR1, USO1,
S100A6, EEF1B2, FLNB, EIF4A1, CTNNB1, SMN2, HLA-A, TFRC, PFN1, ADAM10, LIMA1, RPS4X, PRKAR1A, JUP, FTH1, UQCRC2, PRDX1, GIPC1, COPA, COTL1, TEAD1, TMEM131L, TES, ATP5F1A, RPLP1,
ATG12, ACTR2, TXNRD1, PTPN11, YWHAG, RPS2, RHOC, UBE2D3, PPIA, GSTP1, OGFRL1, KIF1C, PRR13, IFFO2, CALM2, MT1E, YBX3, PMAIP1, QSOX1, RPL28, GARS1, SLC39A6, RPL39, PLS3, AP3S1,
KRT19, LRRK1, RPS3A, EIF2S3, TSLIG3A, TUFT1, JUN, RPL37A, RPL11, CAV1, ARL6IP1, RPS16, B2M, LSR, RPS15, CRIM1, RPS13, IMPDH2, PDCD11, RPS26, NAP1L1, ADI1, TTLL12, ALDOA, MT-ND4,
NME2, ZYX, MRFAP1, MT-ND4L, MT-ND3, RPS21, CNN2, MAPK1, HNRNPA0, MTRNR2L12, RPL18A, HSPA1B, ATP6V1A, CFL1, MYOF, DSTN, UHMK1, MYL6, PPP2R1A, EIF3L, DNAJB6, RPS20, HLA-C, AHSA1, TPT1,
DCTN5, ERRFI1, FLNA, AP2M1, SSR3, CNN3, NPEPPS, SEPTIN11, HNRNPH2, RPL36, CHCHD2, SIGMAR1, RPS11, TNFRSF10B, MLEC, CD81, FTL, SLC2A3, S100A9, RPS18, ST13, RPS8, DNAJB1, CALM1, YBX1,
RACK1, GLS2, DYNLL2, LRPPRC, SERPINH1, CEMIP2, EEF2, ASNS, SQSTM1, COX20, APEX1, CLTA, TRAM1, RPL34, ANXA3, PYCR1, RPS5, ANLN, RPS10, CAV2, RPS27A, NME1-NME2, PA2G4, EEF1D, HADHA,
RPSA, API5, EHD1, KRT18, NRBP1, RPL9, GUK1, PLRG1, PFKP, NEBL, RPL37, HSPB1, NQO1, MTCH1, PHB1, ARL5B, RPL36AL, TALDO1, TMSB4X, TUFM, NOLC1, RPL18, RNASE12, JPT1, MYL9,
SRP14, RPS6, BLTP2, RHOA, LDHA, TNFAIP1, ATP5MC2, RPL15, HLA-B, TUBB4B, HUWE1, COPE, ATP5F1B, DYNC1H1, ANXA1, TMSB10, ATP1A1, PPA1, MT2A, GSPT1, PYGB, ELOB, CITED2, CLUH, HNRNPU,
KLHL21, RPS28, ENO1, ADAR, SEMA3C, SMARCE1, TMBIM6, RPL27, RPL6, MACROH2A1, TTC19, NT5C2, RHOB, FBL, GHITM, SYNGR2, SKP1, LRRC58, CYCS, PLOD1, CALM3, SERP1, UBB, NACA, EIF2AK2,
RPLP0, EIF3H, APP, TWF1, RPL35, YKT6, KRT80, EIF4H, UBA1, LDHB, DUSP5, AMOTL2, THBS1, PSMD4, MAP2K3, AP2B1, MFSD12, EXOC7, MT-CYB, TSPYL1, DDT, ARF4, RPS27, RPL4, PLCD3,
RPL23, NONO, RPL38, DSP, ITGB1, HOOK2, PERP, CYFIP1, ADH5, P4HB, SERF2, SEC23A, SOD1, EIF3M, MT-CO3, PRKDC, CDK6, HNRNPDL, HIPK3, DHRS2, LAPTM4A, HSPA5, TPM2, S100A11, ELOC,
CAVIN1, RPS15A, GCN1, CAP1, ATP6V0E1, KRT8, MYH9, BTN3A3, SLC7A5, CSDE1, RPL27A, TMEM64, TAX1BP1, G3BP1, APRT, RPL5, RPL31, COLGALT1, DDX5, COL12A1, M6PR, RPL7A, RPL7, GNAS, EIF2S2,
RPS17, RPS27L, FKBP4, EEF1G, NCOA4, RPL14, MAGEB2, ACTN1, MT-ND5, PEBP1, MYL12B, CCNG1, DDX3X, SLC25A3, G3BP2, VCP, PLK2, RPS25, OAZ1, RPL8, PGK1, MT-ND2, DCAF13, FAM168B
